# 28d DIS

Organism: Rattus norvegicus
Source: Enrichr library TG GATES 2020
Set type: genes differentially expressed in rat or human cells and tissues after a compound
Resource: https://toxico.nibiohn.go.jp/english/

Genes (189):
Slc3a2, Plaat3, Fgf21, Foxa2, Ugt2a1, Crat, RT1-S3, Hycc2, Fcna, Igg-2a, Coro1a, Dapk1, Ctdspl, Klrg1, Cenpf, Gck, Irf7, Hamp, Ca1, Ddit3, Mafb, Adamts1, Homer1, Ccdc77, Tsc22d1,
Klf15, LOC100911719, Cdc42ep4, Pelo, Cacna1f, Pim3, Vgll4, Rarb, Lpin1, Por, Ap1s2, Fyb1, Hsdl2, Tmem50b, Nr1d2, Klf9, Irf2bp2, Kctd6, Zfp189, Stac3, Hacl1, Trib3, Iah1, Perp, Gpr68,
Cxcl12, Cyp4a8, Eri2, R3hdm2, Ablim3, Pip4p2, Slc25a15, Cebpb, Med21, Ifitm3, Tom1l2, Pou2f1, Ampd2, Rrp8, Klf2, Bloc1s2, Lox, Slc25a32, Nr0b2, Slc43a2, Igll2, Slc25a36, Grem2, Coq10b, Rhoh,
Vps37a, Greb1l, Rgs3, Slco1a4, IRGM1, Pck1, Myc, Cd53, IGHM, Rt1-ec2, Acyp1, Riox1, Rasal2, Spsb1, Gpx7, Exph5, Tp53bp2, Zswim7, Bet1l, Jun, Fan1, Lrtm2, Zfp354a, Got1, Mrpl50,
Mcm10, Cks1b, Atp2b2, LOC100910424, H6pd, Edem1, Glyatl2, Nfil3, Prkag2, Hhex, Slbp, Tp53inp1, Net1, Ier5, Filip1l, Rad54l2, LOC102553917, Tbc1d9, Mfsd2a, Faap20, Hip1, Cyp2j4, Pcdh18, Creld2, Eci1,
Slc34a2, Tent5a, RT1-CE5, Oasl2, Dusp6, Cish, Tob2, Ramac, Polr3d, Nr1d1, GM14744, Igf2bp3, Alas1, Zbtb39, Tle1, Ccng2, RGD1559600, Rsrp1, Noct, LOC501038, Id3, Col8a1, Plscr1, Ptprf, Ccl5,
Acsm2, Fnip1, Psma7, Nfatc4, Aldh1a1, Thumpd1, Plvap, Kin, Col1a2, Tsc22d3, Psph, Cd38, Spring1, Crybg2, Snx14, Ednra, Proser2, AMD2, Asns, Rpa2, Lgals3bp, Rtn4, Aldh1a7, Csrp2, Ugt2b1,
Acot2, Akr7a3, Tsku, Aqp11, Nfkbiz, Me1, Mpg, Kcnj15, Mfhas1, Arhgef26, Steap3, Cdkn1a, Yars2, LOC102556004
